Organism: Homo sapiens
Source: Enrichr library RummaGEO DrugPerturbations 2025
Set type: genes differentially expressed after treatment with a drug or compound
Resource: https://rummageo.com/

Up-regulated or higher (106):
- ABI3BP (ABI family member 3 binding protein)
- ABITRAM (actin binding transcription modulator)
- ACAP1 (ArfGAP with coiled-coil, ankyrin repeat and PH domains 1)
- ADGRG3 (adhesion G protein-coupled receptor G3)
- AKR1C1 (aldo-keto reductase family 1 member C1)
- ALDH1L2 (aldehyde dehydrogenase 1 family member L2)
- ARHGEF15 (Rho guanine nucleotide exchange factor 15)
- ASNS (asparagine synthetase (glutamine-hydrolyzing))
- BLTP3A (bridge-like lipid transfer protein family member 3A)
- BNC1 (basonuclin zinc finger protein 1)
- BTN1A1 (butyrophilin subfamily 1 member A1)
- CARNS1 (carnosine synthase 1)
- CARS1 (cysteinyl-tRNA synthetase 1)
- CCDC78 (coiled-coil domain containing 78)
- CDK10 (cyclin dependent kinase 10)
- CHST14 (carbohydrate sulfotransferase 14)
- CLDN1 (claudin 1)
- CLEC19A (C-type lectin domain containing 19A)
- CLIP4 (CAP-Gly domain containing linker protein family member 4)
- CLTCL1 (clathrin heavy chain like 1)
- CSF2RA (colony stimulating factor 2 receptor subunit alpha)
- CYP4F11 (cytochrome P450 family 4 subfamily F member 11)
- DAB2 (DAB adaptor protein 2)
- DCDC2C (doublecortin domain containing 2C)
- DENND4B (DENN domain containing 4B)
- DGKD (diacylglycerol kinase delta)
- DHRS1 (dehydrogenase/reductase 1)
- DMPK (DM1 protein kinase)
- DNAJB13 (DnaJ heat shock protein family (Hsp40) member B13)
- DNM1 (dynamin 1)
- DXO (decapping exoribonuclease)
- ENO3 (enolase 3)
- ENPP2 (ectonucleotide pyrophosphatase/phosphodiesterase 2)
- EXD3 (exonuclease 3'-5' domain containing 3)
- FAM219B (family with sequence similarity 219 member B)
- FAM229A (family with sequence similarity 229 member A)
- FHIP2A (FHF complex subunit HOOK interacting protein 2A)
- FLYWCH1 (FLYWCH-type zinc finger 1)
- FOSB (FosB proto-oncogene, AP-1 transcription factor subunit)
- FUT3 (fucosyltransferase 3 (Lewis blood group))
- GABRP (gamma-aminobutyric acid type A receptor subunit pi)
- GARS1 (glycyl-tRNA synthetase 1)
- GMIP (GEM interacting protein)
- GPD1 (glycerol-3-phosphate dehydrogenase 1)
- GPR173 (G protein-coupled receptor 173)
- GPR22 (G protein-coupled receptor 22)
- GPT2 (glutamic--pyruvic transaminase 2)
- GRM2 (glutamate metabotropic receptor 2)
- HPS1 (HPS1 biogenesis of lysosomal organelles complex 3 subunit 1)
- ITGA11 (integrin subunit alpha 11)
- ITGB2 (integrin subunit beta 2)
- JPH2 (junctophilin 2)
- KCNAB2 (potassium voltage-gated channel subfamily A regulatory beta subunit 2)
- KCND1 (potassium voltage-gated channel subfamily D member 1)
- KCNJ13 (potassium inwardly rectifying channel subfamily J member 13)
- KCTD13 (potassium channel tetramerization domain containing 13)
- KLRD1 (killer cell lectin like receptor D1)
- LENG8 (leukocyte receptor cluster member 8)
- LEPROT (leptin receptor overlapping transcript)
- LMNTD2 (lamin tail domain containing 2)
- LOC102724560 (cystathionine beta-synthase like)
- LONP1 (lon peptidase 1, mitochondrial)
- LRRK1 (leucine rich repeat kinase 1)
- LTB4R (leukotriene B4 receptor)
- LTB4R2 (leukotriene B4 receptor 2)
- MAMDC2 (MAM domain containing 2)
- MAN2C1 (mannosidase alpha class 2C member 1)
- MAP4K5 (mitogen-activated protein kinase kinase kinase kinase 5)
- MAPK13 (mitogen-activated protein kinase 13)
- MCL1 (MCL1 apoptosis regulator, BCL2 family member)
- MGST1 (microsomal glutathione S-transferase 1)
- MS4A6A (membrane spanning 4-domains A6A)
- MTCL1 (microtubule crosslinking factor 1)
- MUSK (muscle associated receptor tyrosine kinase)
- MXRA8 (matrix remodeling associated 8)
- MYL5 (myosin light chain 5)
- NCKAP1L (NCK associated protein 1 like)
- NLRP1 (NLR family pyrin domain containing 1)
- NPIPB7 (nuclear pore complex interacting protein family member B7)
- OGA (O-GlcNAcase)
- OR1B1 (olfactory receptor family 1 subfamily B member 1)
- PAWR (pro-apoptotic WT1 regulator)
- PPP3CA (protein phosphatase 3 catalytic subunit alpha)
- PRKCG (protein kinase C gamma)
- RAB3B (RAB3B, member RAS oncogene family)
- RASA4B (RAS p21 protein activator 4B)
- RAX2 (retina and anterior neural fold homeobox 2)
- RBP1 (retinol binding protein 1)
- SCN11A (sodium voltage-gated channel alpha subunit 11)
- SCT (secretin)
- SLC17A9 (solute carrier family 17 member 9)
- SLC2A2 (solute carrier family 2 member 2)
- SLC2A7 (solute carrier family 2 member 7)
- SPAG4 (sperm associated antigen 4)
- SPINK9 (serine peptidase inhibitor Kazal type 9)
- ST3GAL3 (ST3 beta-galactoside alpha-2,3-sialyltransferase 3)
- TAFAZZIN (tafazzin, phospholipid-lysophospholipid transacylase)
- TGFB2 (transforming growth factor beta 2)
- TMEM231 (transmembrane protein 231)
- UBR4 (ubiquitin protein ligase E3 component n-recognin 4)
- UPB1 (beta-ureidopropionase 1)
- VLDLR (very low density lipoprotein receptor)
- VSIG2 (V-set and immunoglobulin domain containing 2)
- WNK4 (WNK lysine deficient protein kinase 4)
- XPOT (exportin for tRNA)
- ZXDA (zinc finger X-linked duplicated A)

Down-regulated or lower (161):
AAK1, ADAMTS9, ADD1, ADRA1D, AHSA1, AK4, ANP32E, AP3B1, AP4M1, ARHGAP10, ARPC4-TTLL3, ARPP19, ATP6V0E2, BAZ1B, BORCS8, BPNT1, BRINP2, BUB1B, C6orf89, CAND1, CARM1, CASP7, CCDC34, CCDC92, CDC20,
CDC5L, CDCA2, CHD4, CHD8, CHMP4B, CHST12, CLDN2, COPS4, CRLF2, CSF1R, CTSW, CYB561, DAB2IP, DBNDD1, DHRS7B, DOLPP1, DPYSL3, EIF4E, EPHX4, EREG, FAM20C, FBXL19, FRS2, G3BP2, GALE,
GDF11, GMPR, GPX3, HIGD1A, HMGB1, HSDL2, HSPA8, HSPD1, IL1R1, ISM1, KCNN3, KCTD17, KIF1B, KIF4A, KIFC1, KRT78, LEO1, LMBR1, LMNA, LMNB1, LMNB2, LPCAT1, LPCAT2, MAGT1, MANEAL,
MAP3K4, MAP7, MAPK8IP1, MATR3, MDH1, MEFV, MFAP1, MLLT1, MORC4, MRPS18B, MRPS35, MSH6, MSRB3, MTDH, MYO1B, NCOA4, NEFL, NETO2, NHERF2, NRF1, NRGN, NRIP1, OSBPL11, OTULINL, OXCT1,
PCDH7, PCGF3, PGBD5, PLEKHG4B, PNMA6A, POMGNT2, POU2F2, PPP1CA, PRC1, PRDM11, PRKAR1A, PRKCA, PUS3, RAB42, RALB, RAP1B, RAP1GDS1, RBM3, RCAN3, RIOK2, RNF8, RPS6KA1, RXRA, SALL1, SAPCD2,
SARNP, SEC11C, SH3BP1, SLC25A42, SLC39A6, SLC43A2, SLC68A1, SMARCC1, SPTLC2, SSR1, ST8SIA5, STIL, SUSD4, SYNJ2, TACC3, TACR1, TCF7, TFRC, TMEM273, TMPRSS4, TNFRSF6B, TNPO1, TPST1, TREH, TRIP12,
TRNAU1AP, TSFM, TWF2, UBAC1, VOPP1, WDR12, WDR7, XRN2, YTHDF3, YWHAQ, ZDHHC16

Gene list: GSE146982 0 V 2 METFORMIN HUMAN
Study: GSE146982
